# BRD-K22672200

Organism: Homo sapiens
Source: Harmonizome dataset LINCS L1000 CMAP Chemical Perturbation Consensus Signatures
Set type: small molecule perturbation
Association: gene-small molecule associations by differential expression of gene following small molecule perturbation
Measurement: gene expression by L1000 assay

Increased expression (208):
NARS1, STAT1, SH3YL1, TNFAIP2, AGPAT5, CCDC47, SEPTIN10, ARHGAP29, PLK2, EIF1AX, AASS, RAD21, GLS, METRN, FUBP3, INTS13, LARS1, SKIC3, MAP4K5, IL1A, TMED7, HIF1A, PPM1B, MAPKBP1, ATP11B,
PAWR, SYNJ2, RTN4, VCL, USP7, KLHL4, DPYSL2, OTUD4, OAT, USP32, GNA11, GRSF1, EPB41L4B, GATA6, USP32P2, SLC25A32, CHD1, TTLL7, AKT3, ENOPH1, SGMS1, FKBP1A, MINDY3, CTNNAL1, STAG2,
IFRD1, BRD7P3, ENTPD5, PDPK1, HIRA, CDC42EP3, ZBTB7A, UPK3B, CBLL1, KDR, KLF10, KPNA1, KCTD3, DUSP7, DPYD, SOS2, UBE2K, PEX26, RAPGEF4, NECTIN3, SLC25A46, ZBED4, KCTD12, OPN3, EDIL3,
H1-0, PIK3C2A, GPR176, FSTL1, SMC1A, RAP1A, FBXW2, MLLT11, DNM1L, FCGR3B, CDC42EP1, PMS1, PPIP5K2, SLC25A17, AFDN-DT, GNG12, SULT1E1, CCDC82, GOLPH3, PACSIN2, SAMD4A, DEGS1, JCAD, SYNJ2BP, REXO2,
RIOX2, CTBS, UTP3, TEX14, CHRM3, FDPS, BCAT1, ACTR2, LPIN1, NAA16, ST6GALNAC5, HNRNPR, STRAP, PTP4A2, MINDY2, EDNRB, SSBP2, QTRT2, PPP2R5B, BOK, ARF4, KCNMB2, AP5M1, CAV2, IL15,
ZZZ3, SPRED2, CROCCP2, ATG3, CHM, SCG5, DPP8, DDAH1, WWTR1, BIRC2, SH2B3, DDX10, ERVMER34-1, TRIO, CREB1, TAF1A, NOAZFP, ATG2B, CDK17, FANCL, SLC6A4, SEC23B, PRDM14, GSTA3, ROR1,
PKP2, CEP83, TGFB1I1, SMIM7, ACTR3, SUN1, QPCTL, DHX15, SGSM3, LTN1, ZWILCH, KDELR3, DAAM1, RPE, WAPL, CD300A, AGL, UBASH3A, PDGFA, SCARF1, MROH7, CYP51A1, NCKAP1, CARD10, ODR4,
PCDHGC3, GNAI1, L2HGDH, TNFRSF12A, SPRY4, RIC8B, ARGLU1, INTS3, ADAM2, ADGRF5, RAD17, CDH4, AGAP1, BRD1, ESRRG, IRF1, RNPS1, TTI1, STK38L, MFHAS1, DPP4, ELF2, RNF44, ANKRD28, ARF6,
USP4, UBE3A, KCTD5, MAP2K1, ABCE1, KRT38, INAVA, RIOK3

Decreased expression (243):
PSMB4, BAZ1B, IL16, PSMB3, RPA2, LINC00623, PFDN5, PSMD4, PLA2G2D, SPP1, CEP131, ECH1, HCFC1, ATP12A, NXF2, FGGY, TRANK1, ESPL1, COG4, RPL14, ZNF528, AQP1, MAGED2, SERPINB3, FANCA,
PSMC4, TRIM21, ZNF821, GPI, KIF25, TSR2, RPL35A, ANXA11, ALDOC, UCP2, DCTN3, NDUFB11, NSF, ZNF552, PAFAH1B3, ETHE1, BIRC5, TMPRSS11D, DENND1C, AATF, RNASE1, TCTN2, ALOX15, DDX56, MYBL2,
SLC61A1, CUL1, USP39, CSK, SCNM1, ZDHHC4, ATPAF2, ERCC1, ATP6V1F, DAXX, BCL9, CDKAL1, IFNB1, NUBP1, COXFA4L2, FUZ, DLGAP1, PODXL2, CDK5RAP2, ZNF816, DHX8, CEP250, TRPC4AP, ADRM1, S100B,
MRAS, GSTM5, SIRPG, GPATCH1, EIF2B5, SEMA4F, LAGE3, GPNMB, ETFB, SLC7A10, DLX5, NIPSNAP1, B4GAT1, RBMX, EIF3K, DNM1, AEBP1, ARHGDIG, FKBP4, PROS1, HOXC11, ASCC1, ZNF467, CS, ISYNA1,
IFT52, ASCL1, HOXB5, SFXN1, PPIG, TAGLN3, PGR, LANCL2, NSD1, EPHA1, PRKY, CEACAM4, MAP1A, TARBP2, RRP8, HUWE1, BRD3OS, ZNHIT3, POR, DDX52, SP140, RPS11, SPAG7, KAT5, SNF8,
PARL, NDUFB2, WBP1L, MAP3K12, NUDT1, CSNK2A2, XRCC1, ADH7, INPP5J, GPN2, DLX6, FAF1, APMAP, VAPB, KRT15, KALRN, DSPP, TFF3, NBAS, SERPINA3, SSTR4, CDCA4, CCL24, SNX17, KIF5C,
ARHGEF4, RPS8, NPLOC4, PZP, PSTPIP1, QRSL1, MSX1, C3, SOD1, SMARCD3, CRNN, PDS5B, PSMB6, KMT2A, NUDT18, TBX2, SUGP1, GDI2, ERAL1, ARFGAP2, TTC39A, FYCO1, PSMB5, NALF2, MAP4K1,
ZBTB39, LAMTOR2, BEND5, CYFIP2, CD79B, CDT1, NQO1, FBXO40, TNNI3, PGD, ROS1, TRRAP, HSD17B10, PSMD8, MYOM1, ZBTB14, CRYL1, OLFM1, BATF, PRY, USP11, VCP, RAB13, CDK5R1, CXCR5,
MXD3, PIP4K2B, NDUFS3, EIF3G, GPR68, FCAR, BLMH, SPAG5, B4GALT5, HAUS5, RPL15, SCAMP3, CXCR3, CPSF4, THOC5, HDAC6, GFUS, COMMD9, CCDC92, DUSP14, GGNBP2, KIAA0319, RTEL1, COPS6, PIAS3,
GPR18, FGF17, HPSE2, ILRUN, NDST2, CPA3, NADSYN1, DDX3Y, GPS1, CIRBP, CRYM, RUVBL1, FOXA1, PSMC1, MAGEL2, OASL, CLEC5A, SIRT6
